FLT1 knockdown 96h HEPG2
Homo sapiens, Enrichr library L1000 Kinase and GPCR Perturbations

Set type: genes differentially expressed after knockdown, knockout, mutation or overexpression of the named gene
Resource: https://clue.io/

Up-regulated or higher (300):
ACLY, ACOXL, ACTA2, ADGRE1, ADGRL3, ADRA1A, ALAS1, ALPK1, AMELX, ANAPC2, ANKS1B, ANP32A-IT1, APOF, ARHGEF15, ASAP1-IT1, ASMTL-AS1, ATXN2L, ATXN3, ATXN7, BAIAP2L2, BTBD7, C1QTNF1, C8orf44, C8ORF60, CACNA1G,
CAND1, CARD10, CBLB, CBX8, CCDC102B, CCDC144A, CCDC40, CCT5, CD44, CDC14A, CDH9, CENPE, CEP135, CEP152, CEP250, CEP295, CNOT4, CPN2, CSF2, CYLC1, CYP7A1, CYP7B1, CYSLTR1, DBF4B, DCAF4,
DCK, DDR1-DT, DDX52, DECR1, DENND4A, DENND5B, DKFZP434A062, DLX4, DMTF1, DOC2A, DTX3, DUSP7, DYM, DYSF, EFCC1, EIF3A, ELOA2, ELP6, ENTREP2, ETV2, F2RL3, FAABTP, FAM186A, FAM20B, FAM224A,
FBXO4, FGFR1, FLJ11292, FLJ21369, FMO6P, FRMD4B, FTL, GCKR, GCM1, GCM2, GDNF, GEMIN8, GFRA1, GJA4, GLRA3, GNAT3, GNL3LP1, GPR137, GPR22, GPR4, GRM3, GSTCD, GSTZ1, HEYL, HIF1A,
HNRNPA3P1, HOXA3, HOXB8, HRH4, HS3ST3B1, HSD17B1, ICAM3, IFNW1, IGFBP3, IGH, IL23A, IMPG1, INO80D, INSL6, INVS, ITSN2, KCNC2, KCND1, KCNV1, KIF24, KIF25-AS1, KIF5C, KIR3DL1, KLF13, KLHL4,
KNL1, KRTAP2-4, LAMP2, LARP7, LFNG, LHCGR, LINC00597, LINC00837, LOC100134713, LOC100294145, LOC100507164, LOC57399, LOC647070, LPA, LPAL2, LRRC3, MAGEB3, MAGIX, MAPK11, MATN1, MBTD1, MED14, MIA2, MICOS10P1, MLLT1,
MMRN2, MON2, MRPS11, MRTFA, MSH6, MSX2, MTMR7, MTRF1L, MTUS2, MYB, MYCN, MYCT1, MYO1F, MYRF, N4BP2L2-IT2, NIPAL3, NIPBL, NKX3-2, NOS2, NOVA2, NPY2R, NR2C1, NR6A1, NRDC, NRSN2,
OGFR, OGT, OR12D2, OVOL2, P2RX2, PAPOLB, PARP11, PBRM1, PCDH11X, PCDH11Y, PCDHA2, PCDHA5, PCDHA6, PCDHA9, PCDHB8, PCDHGA8, PCNX1, PCSK6, PDIA2, PDPN, PGF, PHF20L1, PIK3R3, PLP1, PLXNA2,
PMCHL1, PML, POGZ, POU6F1, PQBP1, PRAMEF12, PRG4, PRKCG, PRKN, PRO2964, PROX1, PSG9, PYCARD, RAB3GAP2, RAB40AL, RALGPS2, RARS1, RARS2, RAVER2, RBM10, REN, REPS1, RFX1, RPA4, RUFY1,
RUNDC3B, RXRB, RXYLT1, SGK2, SH2D3C, SLC27A2, SLC35A3, SLC39A6, SLC5A5, SLCO1A2, SMG6, SMIM14, SNX29P2, SOX18, ST6GALNAC2, SUZ12P1, SYCE1L, SYNJ2, TACR1, TAF1, TAF7L, TAPT1, TAS2R10, TBC1D2B, TBPL1,
TBX10, TBX2, TBX6, TEF, TEFM, TEX12, TGFB1, TIAM2, TMC7, TMEM212, TMEM238L, TNNI3K, TNPO2, TP53I11, TRAPPC10, TREML2, TRMT44, TRPV5, TSC22D2, TSPAN2, TTPA, TTTY2, UBXN1, UNC5C, UNC93A,
URB1, USP34, VENTXP1, VEZT, VPS37A, VPS53, WDR48, WIF1, XCR1, XYLB, ZBTB33, ZBTB7A, ZC3H7B, ZFP2, ZNF140, ZNF154, ZNF214, ZNF355P, ZNF362, ZNF467, ZNF667, ZNF771, ZNF778, ZNF80, ZPR1P1

Down-regulated or lower (300):
TBC1D22A, HOXC6, HYDIN, RUNX2, MEP1A, CCZ1, FRS3, PIP5K1A, GLRA1, KLHL22, ZBTB14, HOXA4, DPAGT1, CDH15, SULT4A1, MRPS14, GGA1, AIRIM, TAS2R14, SCUBE3, PVT1, DLGAP2, SCARB1, SLC8A1, MAPKAPK5-AS1,
TXNRD2, GUCA1B, CST8, RMND5B, RGS6, TLCD3A, GLP1R, TEX13B, KIRREL1, CDH7, LZTR1, CPSF1, LENEP, SLC25A14, ZNF614, NCAPH2, PTPRF, EDA2R, SCAND2P, RPS4X, FKBPL, MCPH1, MED25, NXF2, DUS4L,
TXNRD3, KMT2D, ATXN7L1, DRD5, RNF40, RRP15, RXFP3, RPL39, MBTPS2, GPR31, OSBPL10, RPL23A, MTMR8, OR12D3, EFCAB6, CTF1, PUM1, CRYBB2, RPL9, SLC22A17, SATB1, SRSF7, RPL41, ZCCHC4, MTMR10,
OGG1, KIR2DL2, RPS23, TRD, SRP54, HLA-DOA, RPL7A, FOLR1, P2RY4, LOC100129648, CENPO, H2AC4, MRPS16, PTTG3P, GRIP2, MUTYH, MUS81, BABAM1, RPL27, RBM48, TBL2, ATF6B, GPR32, COPS7B, TUBA8,
DHX34, EEF1E1, REM1, DAB1, SIRT6, TADA2A, FGF23, RPGRIP1L, RPS18, WRNIP1, CRTC1, ZNF384, GPR75, DBP, APOBEC2, KRT84, EIF4G1, FOXJ2, RPL19, MAPK13, H2BC11, RPS24, USP21, RPS13, ZNF507,
LINC01558, GALR2, STAG1, STAT2, ZNF358, CACNG1, DIDO1, H4C4, CRADD, LIM2, DDX28, PAX9, ASIC4, KCNA4, ELAVL3, H2AC16, SELL, DTWD1, RBBP9, PIN1P1, TRGV5, CRACDL, KIR2DL1, QTRT2, RHO,
RPUSD2, GRTP1, PLCB2, TPT1, ECH1, CCT8L2, GPD2, RPN2, RBM17, TAAR3P, POP7, CMA1, ENTPD1, CFAP74, TLE6, WDHD1, PSPN, SLC5A4, BIN3-IT1, PKD2L2, LINC01963, KDM4D, ERAP2, LGALS3BP, HDAC11,
MC1R, PPIA, RNF185, OR52A1, GIP, PIP4K2B, SLC26A1, ZNF821, KCNJ9, CACNB1, COX10, ZNF446, SLC6A2, ANKRD26, COLQ, LILRA5, PHLDB1, CLCC1, IRS4, OXCT2, RAD23A, CCDC134, DROSHA, PMS2P2, SLC16A8,
UGGT1, NCR1, POLR2C, RPLP0, MYEF2, MAL, SRSF8, INKA2, TADA3, RPS6, EEF1A1, ARK2N, ZNF221, CILK1, TRAPPC9, CEP97, PRDM1, CIITA, LINC01565, AKAP6, HEMK1, ADAMTS13, OAZ3, SSTR5, GABRB2,
KRT19P2, TRAV8-3, PRDM2, RPSA, TUBA1B, PDX1, TRIM48, PHLPP2, MRPS18C, KCNK7, ADRB2, RCE1, SCN2B, KRT36, QPCTL, PRKACG, MRPL34, NIF3L1, KCNN1, PCDHB3, STOML1, RNF8, IST1, TEX10, ANXA7,
RPL30, CHRD, RASSF8, RPS3A, UBE2B, AVP, NUP160, AVPR1B, CCHCR1, PRAMEF11, PAX7, PCIF1, SYNGR4, SIX2, KCNQ3, PCDHGA9, RBM19, SLC15A2, PCNX2, H3-4, POMC, LY6G6E, SSTR1, TBX19, PSMD2,
RPS3, EXOC7, DUSP13B, KRT35, SEC24C, NPAT, MRPL40, TAFAZZIN, FAM182A, NEURL1, KLK14, TMEM94, PRPH2, ADCYAP1R1, KDM4C, BAIAP3, ST8SIA2, TMEM120B, RPS10, RBM12B-AS1, MRPS34, SGF29, MTNAP1, OR1F2P, TUBGCP2
